Genes Down-Regulated In HD Grade 2 Markers In Human Frontal Lobe BA4 (HG-U133A) GSE3790
Mus musculus, Enrichr library HDSigDB Mouse 2021

Study: GSE3790
Set type: gene signatures collected for Huntington's disease research
Resource: https://www.hdinhd.org/

Genes (273):
Acly, Actb, Actr10, Actr1a, Adam23, Ahnak2, Ap2b1, Aplp2, Arf1, Arhgdia, Arhgef4, Arhgef9, Arl1, Arl4c, Arpc4, Arpp19, Atp2b2, Atp6ap2, Atp6v0a1, Atp6v0d1, Atp6v1a, Atp6v1b2, Atp6v1c1, Atrnl1, Azin1,
B3galnt1, B4galt6, Bcas2, Bnip3, Cabp1, Calm1, Calm2, Calm3, Camkk2, Cckbr, Cct2, Cdc42, Cdh12, Cdr1, Chgb, Chp1, Cirbp, Cited2, Clcn4, Cntn1, Col9a3, Copa, Cops8, Cpd, Cplx2,
Crh, Cx3cr1, Cyp26b1, Cyria, Dclk1, Dhrs11, Dlat, Dld, Dlg1, Dlg3, Dlgap1, Dmxl2, Dnm1l, Dpy19l1, Dstn, Dusp3, Dusp6, Dync1i1, Egr1, Ensa, Epb41l3, Etv1, Farsa, Fbxo9, Fbxw11,
Fgf12, Fgf14, Fgf9, Fhl1, Folh1, Foxp1, G3bp2, Gabarapl1, Gabrd, Gabrg2, Gad1, Gas7, Gdap1, Gde1, Gdi2, Ghitm, Glrb, Gls, Gmfb, Gnb1, Gnb5, Golga2, Got1, Grin2a, Grsf1,
Gucy1b1, Hacd3, Hbs1l, Hivep2, Hmgcs1, Hnrnpa0, Hsp90b1, Hspa8, Htr2a, Idh3a, Ids, Igfbp2, Inpp4a, Isca1, Itfg1, Itpr1, Jph3, Kcnab1, Kcnab2, Kcnk1, Kifap3, Lancl1, Laptm4b, Ldlrad4, Lgals8,
Lrpprc, Lyrm9, Macroh2a1, Mag, Map1b, Map2, Map2k4, Mapk1, Mapk8ip1, Mapk9, Mbnl2, Mdh2, Mef2c, Mfn2, Mfsd6, Mog, Mtmr1, Napg, Ncald, Ndrg3, Nefl, Nnt, Nrcam, Nrep, Nrip3,
Nrn1, Nrxn1, Nsg1, Nudt21, Nudt4, Otub1, Pafah1b1, Pak1, Pcdhga10, Pcdhga11, Pcdhga12, Pcdhga3, Pcdhga5, Pcdhga6, Pcmt1, Pcp4, Pcsk1, Peg10, Peg3, Pgk1, Pgrmc1, Picalm, Pitpna, Plcl2, Ppm1e,
Ppp1r2, Prepl, Prkar1a, Prmt8, Prnp, Prpf4b, Prps1, Prune2, Psap, Psen1, Ptp4a1, Ptprd, Ptprf, Ptprn, Ptprn2, Pvalb, Rab14, Rab5a, Rab6a, Rab6b, Ranbp9, Rap2a, Rap2b, Rasgrf1, Rbfox2,
Rbm3, Reep5, Rgs4, Rgs5, Rnf14, Rsrp1, Rtca, Scamp1, Scarb2, Scg3, Scn2b, Scn8a, Selenot, Sez6l2, Sh3glb2, Skp1, Slc17a7, Slc25a3, Slc25a32, Slc25a46, Slc8a1, Smarca2, Smyd2, Snap25, Snrpn,
Snurf, Sort1, Spcs1, Spock2, Sptbn1, Srp72, Srpk2, Srsf3, Sst, Stmn3, Sucla2, Syn2, Syncrip, Synj1, Syt1, Tac1, Taf9b, Timm17a, Timm23, Tm6sf1, Tm9sf4, Tmeff1, Tmem151b, Tmem230, Tollip,
Trim23, Ttc3, Tubb2a, Tubb2b, Tubb3, Tubb4b, Tusc3, Txndc9, Ube2n, Ubxn4, Ugp2, Uqcrc2, Usp9x, Usp9y, Vamp1, Vdac1, Vmp1, Vsnl1, Yipf5, Ywhae, Ywhaz, Zbtb18, Zfand5
